Organism: Homo sapiens
Source: Enrichr library LINCS L1000 Chem Pert
Set type: genes differentially expressed after treatment with a drug or compound
Resource: https://clue.io/

Up-regulated or higher (30):
RABL6, ICAM1, NUDT7, IPO13, CBFA2T2, CLPX, IDUA, ERAP1, COMMD8, TMEM109, SYK, ASPN, BATF, NAXD, DNAI2, LINC00588, CPOX, FN1, AOX1, ADGRE5, DSG2, CA12, EAF2, POU5F1P4, SH3BP5,
ARHGAP28, ATXN10, CCND3, DYNC1I1, ELAC2

Down-regulated or lower (64):
- EPAS1 (endothelial PAS domain protein 1)
- ABCC6 (ATP binding cassette subfamily C member 6)
- NFIB (nuclear factor I B)
- CD58 (CD58 molecule)
- ID4 (inhibitor of DNA binding 4)
- BBLN (bublin coiled coil protein)
- C2orf68 (chromosome 2 open reading frame 68)
- CACNB1 (calcium voltage-gated channel auxiliary subunit beta 1)
- ANK1 (ankyrin 1)
- CLCN4 (Cl-/H+ antiporter 4)
- ADAMTS8 (ADAM metallopeptidase with thrombospondin type 1 motif 8)
- H2BC12 (H2B clustered histone 12)
- H2BC8 (H2B clustered histone 8)
- CXCL2 (C-X-C motif chemokine ligand 2)
- ACKR4 (atypical chemokine receptor 4)
- DNTTIP2 (deoxynucleotidyltransferase terminal interacting protein 2)
- C2orf72 (chromosome 2 open reading frame 72)
- CPA2 (carboxypeptidase A2)
- GID8 (GID complex subunit 8 homolog)
- MAPKAPK5-AS1 (MAPKAPK5 antisense RNA 1)
- WBP1L (WW domain binding protein 1 like)
- LINC01565 (long independently transcribed non-coding RNA 1565)
- DNASE2 (deoxyribonuclease 2, lysosomal)
- AKTIP (AKT interacting protein)
- CAPN10 (calpain 10)
- AGRN (agrin)
- AGXT (alanine--glyoxylate aminotransferase)
- STX1A (syntaxin 1A)
- IKBKE (inhibitor of nuclear factor kappa B kinase subunit epsilon)
- ACVR1B (activin A receptor type 1B)
- ADI1 (acireductone dioxygenase 1)
- SLITRK2 (SLIT and NTRK like family member 2)
- C1orf56 (chromosome 1 open reading frame 56)
- BCLAF1 (BCL2 associated transcription factor 1)
- EIF3M (eukaryotic translation initiation factor 3 subunit M)
- ARHGAP26 (Rho GTPase activating protein 26)
- BCAP29 (B cell receptor associated protein 29)
- TDRD3 (tudor domain containing 3)
- RRN3 (RNA polymerase I transcription factor RRN3)
- PMPCA (peptidase, mitochondrial processing subunit alpha)
- EIF4B (eukaryotic translation initiation factor 4B)
- RNPS1 (RNA binding protein with serine rich domain 1)
- GAPDH (glyceraldehyde-3-phosphate dehydrogenase)
- DPYSL4 (dihydropyrimidinase like 4)
- ATAD2 (ATPase family AAA domain containing 2)
- HAT1 (histone acetyltransferase 1)
- KIR3DX1 (killer cell immunoglobulin like receptor, three Ig domains X1 (pseudogene))
- CDKL3 (cyclin dependent kinase like 3)
- CASP2 (caspase 2)
- NPRL3 (NPR3 like, GATOR1 complex subunit)
- COX7C (cytochrome c oxidase subunit 7C)
- ARPP19 (cAMP regulated phosphoprotein 19)
- ARHGEF2 (Rho/Rac guanine nucleotide exchange factor 2)
- RARB (retinoic acid receptor beta)
- XK (X-linked Kx blood group antigen, Kell and VPS13A binding protein)
- NOTCH1 (notch receptor 1)
- COL4A3 (collagen type IV alpha 3 chain)
- OSER1 (oxidative stress responsive serine rich 1)
- CD7 (CD7 molecule)
- DCAF8 (DDB1 and CUL4 associated factor 8)
- GRM4 (glutamate metabotropic receptor 4)
- WASHC3 (WASH complex subunit 3)
- ID3 (inhibitor of DNA binding 3)
- PPIA (peptidylprolyl isomerase A)

Gene list: CPC014 HEPG2 6H-s1017-10.0
